Organism: Homo sapiens
Source: Harmonizome dataset Tahoe Therapeutics Tahoe 100M Perturbation Atlas
Set type: drug perturbation
Association: gene-drug perturbation associations by differential expression of gene following drug perturbation
Measurement: gene expression by RNA-seq

Increased expression (100):
PTMA, HSP90AB1, RPS3, BBX, RPL4, RPLP1, RPL37A, RPS6, HSP90B1, NALF1, TMSB10, RPS12, RPS27, RPS19, RPL30, TAF15, RPL23, TRA2A, RPS17, RPL5, KTN1, RPS2, AKAP9, PDE4D, NAP1L1,
RPL31, KMT2C, RPL37, RPL19, GPHN, HIVEP2, RORA, RPS27A, FTL, RPS8, RSRC2, RPL12, SRRM2, MDM2, LDHA, SCAF11, PABPC1, RPLP2, WSB1, LOC112694756, GSK3B, TTC3, OGA, MT2A, SET,
RPS5, PKM, RPS13, ENO1, RBPJ, SF3B2, PRRC2C, P4HB, RPLP0, RPL34, NUP58, SCD, HSPD1, RPL26, CDC42BPA, GNAS, ZFP36L1, ASH1L, MED13L, PLOD2, DNAJC5, LUC7L3, RPL35A, ABL2, SPAG9,
PDPK1, DTNA, ARFGEF2, RPS25, DDX1, PNISR, APLP2, RPL13A, FMNL2, MBNL1, ZCCHC7, EZR, PCBP2, PRELID2, EFNA5, HERC4, USP9X, RACK1, NAMPT, AP1G1, HSP90AA1, TENM3, FTH1, NCOR1, ANKRD12

Decreased expression (100):
IGFBP3 PRKCA HSPA5 VCL DCBLD2 ANXA2 GAPDH SBF2 YWHAZ MACF1 PPP2R2A DLG1 EXT1 FOXN3 EREG PDIA6 LPP UBE2D3 RBFOX2 STC1 HDLBP IQGAP1 TNRC6A MED13 TPT1
KCNMA1 GPC6 WNK1 SLC5A3 PHF3 ACTN4 RAB3GAP1 NAV1 SP100 FRYL CDC73 TXNIP CTNNB1 CHST11 FRMD5 TRPS1 ANKRD11 FAT1 CALR ERRFI1 TLK1 AREG ZNF148 MPHOSPH8 LMNA
KDM2A PRRC1 SLC38A1 BTBD9 CALU SERPINE1 ADARB2 ZBTB20 PTK2 AP3S1 STAT1 FLNB MMAB SLC2A3 GOLGB1 SEC23A PATJ SLMAP MON2 ELOF1 EGLN3 PLSCR1 EHBP1 RAB2A ETNK1
GFPT1 MAP3K2 ITGB1 HNRNPU EIF4G2 CD2AP ZFAND3 AGAP1 NCOA1 SGMS1 CFAP96 CEMIP RAPH1 MCL1 DIAPH2 MORF4L2 ANKHD1 LMO7 FOXJ3 CDC42 MBNL2 ATP2B1 GAPVD1 COL5A1 AHNAK

Set: Dorzolamide (hydrochloride)_NCI-H596
Dorzolamide (hydrochloride) perturbation in NCI-H596 cell line (Tahoe Therapeutics)
